Organism: Homo sapiens
Source: Harmonizome dataset NIBR DRUG-seq U2OS MoA Box Gene Expression Profiles
Set type: drug perturbation
Association: gene-drug perturbation associations by differential expression of gene following drug perturbation
Measurement: gene expression by RNA-seq

Increased expression (13):
RPS16 GAPDH MYL2 RPS18 DAD1 ELOB RPL36AL NUP93 FAU CSNK2B MRPL52 NDUFA11 RPL37A

Decreased expression (9):
PPP6R1, MYO9B, PSMB5, SIPA1L1, ISCA1, TEDC1, DYNC1H1, OAT, DR1

Gene list: CA-44-LT45_0.01uM
Dose=0.01uM, 4-(3,4-Dichlorophenyl)-5-(4-pyridinyl)-2-thiazolamine, Adenosine A2B Antagonists;p38 MAPK Inhibitors;Adenosine A1 Antagonists;Phosphodiesterase IV Inhibitors;Adenosine A3 Antagonists targeting ADORA1, ADORA2B, ADORA3, PDE2A, MAPK13 (Novartis, 5282339)
Link: https://pubchem.ncbi.nlm.nih.gov/compound/5282339
